Organism: Mus musculus
Source: Enrichr library RNAseq Automatic GEO Signatures Mouse
Set type: genes differentially expressed between conditions of a GEO RNA-seq study

Up-regulated or higher (250):
A4galt, A730049H05Rik, Abcd2, Ace, Acss3, Adam19, Adam23, Adamts2, Adcy4, Adgra2, Adh1, Aebp1, AI607873, Ank2, Apbb1ip, Apcdd1, Apod, Aqp1, Arhgdib, Arnt2, Atp2b4, Avpr1a, BC035044, Bgn, Bicc1,
Bmper, Brinp1, C1qa, C1qb, C1qc, C1qtnf7, C1ra, C1s1, C3, Ca3, Cacna1c, Cacna1g, Cacna2d1, Calcrl, Capza1-ps1, Ccbe1, Ccdc8, Ccl11, Ccl19-ps4, Cd248, Cemip, Ces1f, Chl1, Chodl, Clca3a1,
Clec14a, Clmp, Cmklr1, Cntfr, Cntnap1, Col15a1, Col1a1, Col1a2, Col3a1, Col4a1, Col4a2, Col5a1, Col5a2, Col5a3, Col6a3, Colec12, Cpxm1, Ctla2a, Ctla2b, Ctnnd2, Ctsk, Dcn, Ddr2, Dkk3, Dock10,
Dock4, Dpep1, Dpt, Ebf1, Edn3, Elmo1, Eml1, Emp3, En2, Enpep, Enpp2, Entpd1, Fam131b, Fam78b, Fbn1, Fbn2, Fkbp10, Fmo2, Foxf1, Frmd5, Fstl1, Fxyd5, Galnt16, Gbp2b, Rgs16,
Gfpt2, Gfra2, Glipr2, Gm10288, Gm12191, Gm13237, Gm13301, Gm15854, GM20425, Gm2163, Gm3555, Gm44223, Gm8116, Gpm6b, Gpr176, Gvin-ps4, H2-T27, H2bc11, Hmgcs2, Hp, Hsd11b1, Hvcn1, Ifi44l, Ifitm1, Igf1,
Igf2, Igfbp2, Igfbp4, Igfbp7, Il17b, Il1r1, Inhba, Ism1, Itga8, Itga9, Itm2a, Jam2, Jcad, Jph2, Klf2, Krt90, Lama2, Lama4, Lamb1, Layn, Lbh, Lef1, Lgi4, Lin7a, Loxl1,
Loxl2, Lpar1, Lrp3, Lrrc75a, Lvrn, Maob, Marco, Hgf, Mmp19, Mmp2, Mmrn2, Mrgprf, Ms4a4d, Msc, Nav1, Nfatc4, Nfkbie, Nnmt, Npy1r, Nrxn2, Nup210, Olfml2b, Pde10a, Pde7b, Pdgfra,
Pdgfrb, Pear1, Phactr1, Pi15, Pik3r5, Pla1a, Plvap, Ccn3, Postn, Prr16, Prrx1, Ptchd4, Ptgir, Ptprt, Ptx3, Rab6b, Ramp2, Rgs2, Rhoj, Rnf144a, Ror1, Rps18-ps5, Rps18-ps6, Rspo1, S1pr3,
Saa3, Samd5, Scara5, Scml4, Scn7a, Sdk1, Selenop, Sema6a, Serpina3f, Serpina3g, Serpina3n, Serpinf1, Serping1, Sfrp2, Sp5, Shc2, Slc2a3, Slc38a1, Slc49a3, Slc6a15, Slco1a4, Slit2, Sorcs1, Spag16, Sparcl1,
Spata31f1b, Srpx2, Steap4, Svep1, Syde1, Syndig1, Tbx4, Tfpi, Thsd4, Thsd7a, Tmem132c, Tmem132e, Tmod2, Tmtc1, Tnfaip6, Tnfsf11, Tspan11, Tspan4, Twist1, Twist2, Usp17lc, Vegfc, Vim, Wipf1, Zeb1

Down-regulated or lower (250):
2310030G06Rik, 2610005L07Rik, 6820431F20Rik, Acp3, Adam28, Adamtsl4, Adamtsl5, Adipor1, Ahcyl, Alad, Ano5, Anxa9, Arg1, Arhgef39, Arln, Art4, Asb5, Asprv1, Atp1b3, Atp6v1d, Atp9a, Barx2, Bckdhb, Blvrb, Btg3,
Ca12, Ca2, Ca5b, Cadps2, Capsl, Card19, Casp14, Cav1, Cblc, Cbr2, Ccng2, Cd151, Cdc25b, Cdc50b, Cdca2, Cds1, Ceacam19, Chchd5, Cib2, Cidea, Ckap2, Cobll1, Cpsf1, Crct1, Csnk2a1-ps3,
Cwh43, Cyb561, Cyp2j6, Cysrt1, Dbp, Ddx41, Defb14, Depdc1b, Depp1, Duox1, Duox2, Duoxa1, Dusp4, Efcab7, Efnb2, Ehd4, Elf3, Elf5, Endod1, Engase, Eno1b, Epas1, Hlf, Ephb6, Epn3, Eps8l2,
Esco2, Eva1c, Eya2, F11r, Fam107b, Fam241b, Fbln1, Fdft1, Fjx1, Fndc1, Foxa1, Foxq1, Ftl1-ps1, Fut9, Gas2l3, Gchfr, Ggh, Ggta1, Gipc2, Glrx, Gltp, Glyat, Gm10163, Gm10557, Gm11868,
Gm11992, Gm15304, Gm20431, Gm21092, Gm21769, Gm21811, Gm3650, Gm4735, Gm5898, Gm6505, Gm8730, Gpr15lg, Gpsm1, Gpx4, Gsta1, Gsta2, Gsta4, Gsto1, H2bc12, Haus2, Hddc3, Hpn, Hsbp1l1, Hspa1a, Hyi,
Dap, IL1F9, Il20ra, Irs1, Katnal2, Kcnk7, Kifc1, Klk7, Klk8, Klk9, Lce3a, Lce3f, Lpin2, Lrrc31, Lypd5, Lyplal1, Maoa, Mapk3, Marcks, Megf9, Mfap3l, Mfge8, Mgam, Mok, Mospd2,
Mrpl48-ps, Msrb1, Myzap, Ncstn, Ndufa12-ps, Nebl, Ngfr, Nkain3, Arc, Nqo1, Nuak2, Osgin1, Osr2, Oxr1, Padi1, Papln, Paqr5, Parm1, Pcbd1, Pcna-ps2, Pef1, Pglyrp4, Phospho1, Pigr, Pip5k1b,
Pitpnm3, Pitx1, Pla2g7, Plat, Plcd3, Plxdc1, Pof1b, Polr2f, Ppihl, Ppip5k1, Ppt1, Prss22, Prss27, Cap1, Pthlh, Pmp22, R3hdm4, Rab27b, Rasa4, Rbpj-ps3, Rgma, Rnf13, Rnf152, RP23-179K7.3, Rpl30,
Rps18, Rps7, S100a11, Sec14l1, Sec22c, Selenbp1, Sgsm1, Sh3bp4, Slc1a1, Slc6a14, Smtn, Sox21, Sprr2f, Srrm4, St3gal6, Stk38l, Stom, Stra6, Susd4, Sycp1, Synm, Taldo1, Tars3, Tcaf2, Tcim,
Tdg-ps2, Tent2-ps1, Tgfa, Tmem52, Tmem87a, Tmod3, Tmprss11f, Tmprss11g, Tmprss4, Tmtc4, Tns4, Trbc2, Trim32, Trim34b, Troap, Trpv6, Tspan1, Tspan33, Tspan7, Vamp8, Vcp-rs, Zfp418, Zfp979, Zxdc

Gene list: Lef-1 Overexpression Culture-Expanded Mecs GSE111650 1
Study: GSE111650
